Organism: Mus musculus
Source: Enrichr library HDSigDB Mouse 2021
Set type: gene signatures collected for Huntington's disease research
Resource: https://www.hdinhd.org/

Genes (9):
Pipox, Tmprss6, Ddit4l, Sec14l3, Il17rc, Krt25, Krt9, Gpx6, Plk5

Gene list: Down-regulated Genes In HdhQ111 CD1 Mice (Middle Age Window) GSE88920
Study: GSE88920
